BRD-K19220233_JNK-9L_BT20_24_h_3.33_um
Homo sapiens, Harmonizome dataset LINCS L1000 CMAP Signatures of Differentially Expressed Genes for Small Molecules

Set type: small molecule perturbation
Association: gene-small molecule associations by differential expression of gene following small molecule perturbation
Measurement: gene expression by L1000 assay

Increased expression (128):
- PHACTR1 (phosphatase and actin regulator 1)
- SST (somatostatin)
- IDS (iduronate 2-sulfatase)
- TENT5A (terminal nucleotidyltransferase 5A)
- ESR1 (estrogen receptor 1)
- LMO3 (LIM domain only 3)
- BTG2 (BTG anti-proliferation factor 2)
- MDFIC (MyoD family inhibitor domain containing)
- DST (dystonin)
- TTC3 (tetratricopeptide repeat domain 3)
- THBS4 (thrombospondin 4)
- IGFBP3 (insulin like growth factor binding protein 3)
- AQP9 (aquaporin 9)
- PLVAP (plasmalemma vesicle associated protein)
- GLUL (glutamate-ammonia ligase)
- HSD17B4 (hydroxysteroid 17-beta dehydrogenase 4)
- TFPI2 (tissue factor pathway inhibitor 2)
- GOLM1 (golgi membrane protein 1)
- ECM1 (extracellular matrix protein 1)
- PRKAR2B (protein kinase cAMP-dependent type II regulatory subunit beta)
- IL6ST (interleukin 6 cytokine family signal transducer)
- NELL2 (neural EGFL like 2)
- NR4A2 (nuclear receptor subfamily 4 group A member 2)
- XIST (X inactive specific transcript)
- PPBP (pro-platelet basic protein)
- NDFIP1 (Nedd4 family interacting protein 1)
- CHI3L1 (chitinase 3 like 1)
- CD74 (CD74 molecule)
- CPE (carboxypeptidase E)
- CCL4 (C-C motif chemokine ligand 4)
- ADAM9 (ADAM metallopeptidase domain 9)
- H1-2 (H1.2 linker histone, cluster member)
- COL11A1 (collagen type XI alpha 1 chain)
- AOX1 (aldehyde oxidase 1)
- LOX (lysyl oxidase)
- BTG3 (BTG anti-proliferation factor 3)
- GLIPR1 (GLI pathogenesis related 1)
- VEGFA (vascular endothelial growth factor A)
- TAGLN (transgelin)
- PALLD (palladin, cytoskeletal associated protein)
- CCDC92 (coiled-coil domain containing 92)
- ASNS (asparagine synthetase (glutamine-hydrolyzing))
- HBEGF (heparin binding EGF like growth factor)
- ANKRD10 (ankyrin repeat domain 10)
- GPNMB (glycoprotein nmb)
- FLRT2 (fibronectin leucine rich transmembrane protein 2)
- TIMP3 (TIMP metallopeptidase inhibitor 3)
- CD9 (CD9 molecule)
- TUSC3 (tumor suppressor candidate 3)
- MXRA7 (matrix remodeling associated 7)
- SERPINF1 (serpin family F member 1)
- CDKN1A (cyclin dependent kinase inhibitor 1A)
- RBP4 (retinol binding protein 4)
- REEP5 (receptor accessory protein 5)
- RRAGD (Ras related GTP binding D)
- PTN (pleiotrophin)
- PLOD2 (procollagen-lysine,2-oxoglutarate 5-dioxygenase 2)
- BACE2 (beta-secretase 2)
- IFRD2 (interferon related developmental regulator 2)
- DYNLT3 (dynein light chain Tctex-type 3)
- CXCL8 (C-X-C motif chemokine ligand 8)
- SPARCL1 (SPARC like 1)
- SERPIND1 (serpin family D member 1)
- F13A1 (coagulation factor XIII A chain)
- VNN1 (vanin 1)
- COL10A1 (collagen type X alpha 1 chain)
- SERPING1 (serpin family G member 1)
- SHANK2 (SH3 and multiple ankyrin repeat domains 2)
- PEG3 (paternally expressed 3)
- DRAP1 (DR1 associated protein 1)
- ZMAT3 (zinc finger matrin-type 3)
- EGR1 (early growth response 1)
- ATP2B1 (ATPase plasma membrane Ca2+ transporting 1)
- MSN (moesin)
- CFI (complement factor I)
- CCL20 (C-C motif chemokine ligand 20)
- HMOX1 (heme oxygenase 1)
- ASPN (asporin)
- IFI16 (interferon gamma inducible protein 16)
- AP3S1 (adaptor related protein complex 3 subunit sigma 1)
- GUCY1B1 (guanylate cyclase 1 soluble subunit beta 1)
- CALD1 (caldesmon 1)
- RAMP1 (receptor activity modifying protein 1)
- ELN (elastin)
- C5AR1 (complement C5a receptor 1)
- SLC16A7 (solute carrier family 16 member 7)
- TSPAN7 (tetraspanin 7)
- ALDH5A1 (aldehyde dehydrogenase 5 family member A1)
- TYROBP (transmembrane immune signaling adaptor TYROBP)
- TPD52 (tumor protein D52)
- CFB (complement factor B)
- PRKCB (protein kinase C beta)
- SFRP4 (secreted frizzled related protein 4)
- TMEM45A (transmembrane protein 45A)
- VSIG4 (V-set and immunoglobulin domain containing 4)
- SPON1 (spondin 1)
- DUSP2 (dual specificity phosphatase 2)
- GNB5 (G protein subunit beta 5)
- TPP1 (tripeptidyl peptidase 1)
- MMP9 (matrix metallopeptidase 9)
- GGH (gamma-glutamyl hydrolase)
- RBP1 (retinol binding protein 1)
- GPX3 (glutathione peroxidase 3)
- HPSE (heparanase)
- STC1 (stanniocalcin 1)
- SCG5 (secretogranin V)
- CD163 (CD163 molecule)
- TNNT1 (troponin T1, slow skeletal type)
- RNF128 (ring finger protein 128)
- ERBB4 (erb-b2 receptor tyrosine kinase 4)
- THY1 (Thy-1 cell surface antigen)
- GPM6A (glycoprotein M6A)
- COL6A1 (collagen type VI alpha 1 chain)
- MAP2 (microtubule associated protein 2)
- AZGP1 (alpha-2-glycoprotein 1, zinc-binding)
- CCN2 (cellular communication network factor 2)
- STEAP1 (STEAP family member 1)
- VTCN1 (V-set domain containing T cell activation inhibitor 1)
- ITM2A (integral membrane protein 2A)
- MXRA5 (matrix remodeling associated 5)
- CTSB (cathepsin B)
- MEF2C (myocyte enhancer factor 2C)
- SLC39A6 (solute carrier family 39 member 6)
- ACAA1 (acetyl-CoA acyltransferase 1)
- FST (follistatin)
- PCBP2 (poly(rC) binding protein 2)
- 1060P11.3
- LRRC15 (leucine rich repeat containing 15)

Decreased expression (106):
- ABL1 (ABL proto-oncogene 1, non-receptor tyrosine kinase)
- ADGRG2 (adhesion G protein-coupled receptor G2)
- ADGRG6 (adhesion G protein-coupled receptor G6)
- AKR1B10 (aldo-keto reductase family 1 member B10)
- ASPM (assembly factor for spindle microtubules)
- ATG3 (autophagy related 3)
- ATMIN (ATM interactor)
- ATP1B1 (ATPase Na+/K+ transporting subunit beta 1)
- AURKA (aurora kinase A)
- BASP1 (brain abundant membrane attached signal protein 1)
- CALML3 (calmodulin like 3)
- CALML5 (calmodulin like 5)
- CBR3 (carbonyl reductase 3)
- CCNA2 (cyclin A2)
- CCNB2 (cyclin B2)
- CDC20 (cell division cycle 20)
- CDC25B (cell division cycle 25B)
- CDK19 (cyclin dependent kinase 19)
- CEACAM5 (CEA cell adhesion molecule 5)
- CENPA (centromere protein A)
- CKS2 (CDC28 protein kinase regulatory subunit 2)
- CLTA (clathrin light chain A)
- COL9A3 (collagen type IX alpha 3 chain)
- CSE1L (chromosome segregation 1 like)
- CTBP2 (C-terminal binding protein 2)
- CYP1B1 (cytochrome P450 family 1 subfamily B member 1)
- DKK1 (dickkopf Wnt signaling pathway inhibitor 1)
- ELF5 (E74 like ETS transcription factor 5)
- ERBB2 (erb-b2 receptor tyrosine kinase 2)
- FA2H (fatty acid 2-hydroxylase)
- FGFR2 (fibroblast growth factor receptor 2)
- FZD7 (frizzled class receptor 7)
- GATA3 (GATA binding protein 3)
- GLOD4 (glyoxalase domain containing 4)
- GNE (glucosamine (UDP-N-acetyl)-2-epimerase/N-acetylmannosamine kinase)
- GPX2 (glutathione peroxidase 2)
- GTF2A2 (general transcription factor IIA subunit 2)
- H2AX (H2A.X variant histone)
- HMGCS1 (3-hydroxy-3-methylglutaryl-CoA synthase 1)
- HOXC6 (homeobox C6)
- HSPA1A (heat shock protein family A (Hsp70) member 1A)
- HSPA8 (heat shock protein family A (Hsp70) member 8)
- IGFBP4 (insulin like growth factor binding protein 4)
- IGFBP5 (insulin like growth factor binding protein 5)
- IGKV1-5 (immunoglobulin kappa variable 1-5)
- IVNS1ABP (influenza virus NS1A binding protein)
- JCHAIN (joining chain of multimeric IgA and IgM)
- KARS1 (lysyl-tRNA synthetase 1)
- KAZN (kazrin, periplakin interacting protein)
- KIF20A (kinesin family member 20A)
- KLK6 (kallikrein related peptidase 6)
- KPNA2 (karyopherin subunit alpha 2)
- KRT13 (keratin 13)
- KRT14 (keratin 14)
- KRT15 (keratin 15)
- KRT5 (keratin 5)
- LAPTM4B (lysosomal protein transmembrane 4 beta)
- LASP1 (LIM and SH3 protein 1)
- LMNB1 (lamin B1)
- MBNL2 (muscleblind like splicing regulator 2)
- MED1 (mediator complex subunit 1)
- MELK (maternal embryonic leucine zipper kinase)
- MICALL1 (MICAL like 1)
- MMP7 (matrix metallopeptidase 7)
- MRPS2 (mitochondrial ribosomal protein S2)
- NEDD9 (neural precursor cell expressed, developmentally down-regulated 9)
- NEK2 (NIMA related kinase 2)
- NNMT (nicotinamide N-methyltransferase)
- NOTCH2 (notch receptor 2)
- NXN (nucleoredoxin)
- OPN3 (opsin 3)
- PAK4 (p21 (RAC1) activated kinase 4)
- PLAAT3 (phospholipase A and acyltransferase 3)
- PLK1 (polo like kinase 1)
- PMP22 (peripheral myelin protein 22)
- PSCA (prostate stem cell antigen)
- PSMD11 (proteasome 26S subunit, non-ATPase 11)
- RABGAP1 (RAB GTPase activating protein 1)
- RARRES1 (retinoic acid receptor responder 1)
- RRAS2 (RAS related 2)
- S100A6 (S100 calcium binding protein A6)
- S100A7 (S100 calcium binding protein A7)
- SET (SET nuclear proto-oncogene)
- SF3B3 (splicing factor 3b subunit 3)
- SFN (stratifin)
- SLC7A1 (solute carrier family 7 member 1)
- SMC4 (structural maintenance of chromosomes 4)
- SPRR1A (small proline rich protein 1A)
- SPRR1B (small proline rich protein 1B)
- TBL1XR1 (TBL1X/Y related 1)
- TFAP2C (transcription factor AP-2 gamma)
- TLE4 (TLE family member 4, transcriptional corepressor)
- TMX4 (thioredoxin related transmembrane protein 4)
- TOP2A (DNA topoisomerase II alpha)
- TOX3 (TOX high mobility group box family member 3)
- TP53 (tumor protein p53)
- TPM1 (tropomyosin 1)
- TRIM29 (tripartite motif containing 29)
- TSPYL5 (TSPY like 5)
- TUBA1A (tubulin alpha 1a)
- TUBB3 (tubulin beta 3 class III)
- TUBB4B (tubulin beta 4B class IVb)
- TXLNA (taxilin alpha)
- UBE2C (ubiquitin conjugating enzyme E2 C)
- UBE2S (ubiquitin conjugating enzyme E2 S)
- USP10 (ubiquitin specific peptidase 10)
